Organism: Homo sapiens
Source: Harmonizome dataset Carcinogenome Chemical Perturbation Carcinogenicity Signatures
Set type: small molecule perturbation
Association: gene-small molecule perturbation associations by differential expression of gene following small molecule perturbation
Measurement: gene expression by L1000 assay

Increased expression (74):
- E2F2 (E2F transcription factor 2)
- BLMH (bleomycin hydrolase)
- INPP4B (inositol polyphosphate-4-phosphatase type II B)
- CIAO3 (cytosolic iron-sulfur assembly component 3)
- MYLK (myosin light chain kinase)
- AMDHD2 (amidohydrolase domain containing 2)
- MAMLD1 (mastermind like domain containing 1)
- KLHL21 (kelch like family member 21)
- STK10 (serine/threonine kinase 10)
- DYNLT3 (dynein light chain Tctex-type 3)
- HDGFL3 (HDGF like 3)
- VAV3 (vav guanine nucleotide exchange factor 3)
- SFTPB (surfactant protein B)
- NOSIP (nitric oxide synthase interacting protein)
- MEF2C (myocyte enhancer factor 2C)
- RRS1 (regulator of ribosome synthesis 1)
- MAP7 (microtubule associated protein 7)
- NR2C2 (nuclear receptor subfamily 2 group C member 2)
- GABRA3 (gamma-aminobutyric acid type A receptor subunit alpha3)
- CCNF (cyclin F)
- DNAH17 (dynein axonemal heavy chain 17)
- MICALL1 (MICAL like 1)
- MTSS2 (MTSS I-BAR domain containing 2)
- DIPK1A (divergent protein kinase domain 1A)
- CORT (cortistatin)
- PPRC1 (PPARG related coactivator 1)
- PFKFB4 (6-phosphofructo-2-kinase/fructose-2,6-biphosphatase 4)
- MNMIP1 (manchette microtubule inner protein 1)
- E2F8 (E2F transcription factor 8)
- RASSF8 (Ras association domain family member 8)
- GPATCH8 (G-patch domain containing 8)
- RBL1 (RB transcriptional corepressor like 1)
- LPAR2 (lysophosphatidic acid receptor 2)
- ATP13A2 (ATPase cation transporting 13A2)
- PRDM13 (PR/SET domain 13)
- FBXO41 (F-box protein 41)
- SHCBP1 (SHC binding and spindle associated 1)
- RERGL (RERG like)
- CACNB4 (calcium voltage-gated channel auxiliary subunit beta 4)
- GPER1 (G protein-coupled estrogen receptor 1)
- SLC35E2B (solute carrier family 35 member E2B)
- HTR5A (5-hydroxytryptamine receptor 5A)
- TRPV4 (transient receptor potential cation channel subfamily V member 4)
- AFDN (afadin, adherens junction formation factor)
- TIMM22 (translocase of inner mitochondrial membrane 22)
- EHMT1 (euchromatic histone lysine methyltransferase 1)
- HSFX2 (heat shock transcription factor family, X-linked 2)
- SHB (SH2 domain containing adaptor protein B)
- TRIM46 (tripartite motif containing 46)
- ICAM1 (intercellular adhesion molecule 1)
- KLHL29 (kelch like family member 29)
- DLX6 (distal-less homeobox 6)
- OR10H1 (olfactory receptor family 10 subfamily H member 1)
- SSTR1 (somatostatin receptor 1)
- ONECUT2 (one cut homeobox 2)
- TMEM160 (transmembrane protein 160)
- KRT33B (keratin 33B)
- MEST (mesoderm specific transcript)
- OXTR (oxytocin receptor)
- PACS1 (phosphofurin acidic cluster sorting protein 1)
- GINS3 (GINS complex subunit 3)
- CLSTN2 (calsyntenin 2)
- GCNT2 (glucosaminyl (N-acetyl) transferase 2 (I blood group))
- RAPSN (receptor associated protein of the synapse)
- ADARB2 (adenosine deaminase RNA specific B2 (inactive))
- PDCD5 (programmed cell death 5)
- LIMK1 (LIM domain kinase 1)
- APBB1IP (amyloid beta precursor protein binding family B member 1 interacting protein)
- NPPB (natriuretic peptide B)
- MIER2 (MIER family member 2)
- SLC6A11 (solute carrier family 6 member 11)
- CAV3 (caveolin 3)
- CBR3 (carbonyl reductase 3)
- HPS5 (HPS5 biogenesis of lysosomal organelles complex 2 subunit 2)

Decreased expression (48):
- LDHD (lactate dehydrogenase D)
- CDC20 (cell division cycle 20)
- PPP2R3C (protein phosphatase 2 regulatory subunit B''gamma)
- CCNB2 (cyclin B2)
- PPP2R5E (protein phosphatase 2 regulatory subunit B'epsilon)
- FBXL12 (F-box and leucine rich repeat protein 12)
- UGDH (UDP-glucose 6-dehydrogenase)
- TARBP1 (tRNA guanosine 2 -O-methyltransferase TARBP1)
- DSG2 (desmoglein 2)
- HERPUD1 (homocysteine inducible ER protein with ubiquitin like domain 1)
- ADI1 (acireductone dioxygenase 1)
- ACOT9 (acyl-CoA thioesterase 9)
- CCNB1 (cyclin B1)
- ST6GALNAC2 (ST6 N-acetylgalactosaminide alpha-2,6-sialyltransferase 2)
- PCNA (proliferating cell nuclear antigen)
- HACD3 (3-hydroxyacyl-CoA dehydratase 3)
- ZNF586 (zinc finger protein 586)
- PTPRK (protein tyrosine phosphatase receptor type K)
- CHMP4B (charged multivesicular body protein 4B)
- MAPK13 (mitogen-activated protein kinase 13)
- CTNND1 (catenin delta 1)
- PEG10 (paternally expressed 10)
- ERC2 (ELKS/RAB6-interacting/CAST family member 2)
- DNAJA3 (DnaJ heat shock protein family (Hsp40) member A3)
- LOC127933115 (uncharacterized LOC127933115)
- ERBB2 (erb-b2 receptor tyrosine kinase 2)
- BDKRB2 (bradykinin receptor B2)
- GDF15 (growth differentiation factor 15)
- DET1 (DET1 partner of COP1 E3 ubiquitin ligase)
- DNMT1 (DNA methyltransferase 1)
- GPR183 (G protein-coupled receptor 183)
- MRC1 (mannose receptor C-type 1)
- TOGARAM1 (TOG array regulator of axonemal microtubules 1)
- PARM1 (prostate androgen-regulated mucin-like protein 1)
- OLFML2A (olfactomedin like 2A)
- MRPL42 (mitochondrial ribosomal protein L42)
- ACTR6 (actin related protein 6)
- DIXDC1 (DIX domain containing 1)
- DUSP11 (dual specificity phosphatase 11)
- PLPP3 (phospholipid phosphatase 3)
- DSE (dermatan sulfate epimerase)
- MS4A6A (membrane spanning 4-domains A6A)
- TOR3A (torsin family 3 member A)
- GDPD5 (glycerophosphodiester phosphodiesterase domain containing 5)
- TGFBI (transforming growth factor beta induced)
- VSTM4 (V-set and transmembrane domain containing 4)
- PRPF4 (pre-mRNA splicing tri-snRNP complex factor PRPF4)
- CTSK (cathepsin K)

Set: CRCGN010_HEPG2_24H:B11
chlorpropamide 2.49 um perturbation at 24 h in HEPG2 (Carcinogenome)
